Monuron 8800 rat GSE51163 sample 2467
Rattus norvegicus, Enrichr library Drug Perturbations from GEO

Study: GSE51163
Set type: genes differentially expressed after treatment with a drug or compound
Resource: http://www.ncbi.nlm.nih.gov/geo/

Up-regulated or higher (274):
Gpr107, Alg3, Tbc1d5, Fbxo4, Gne, Mamdc2, Cda, Lrrc59, Tsx, Atf3, Chrne, LOC363306, Ttc39b, Ctu2, Dnajc3, Shld2, Gnb5, Elmod2, Gars1, Agps, Srpra, Fkbp11, Pi4k2b, Slc25a33, Ddit3,
Mars1, Wwtr1, Slc25a30, Amigo3, Runx1, Osbpl6, Susd2, Lman1, Zfp94, Sele, Wdr75, Ifit2, Eps8, Inhbe, Atp6v0a2, Klhl5, Pusl1, Prmt6, Kctd14, Ptgs2, Spag4, LOC100360671, Fastk, Nnmt, Mras,
Slc37a1, Golga3, Serp1, Jazf1, Hapln3, Cd68, Stbd1, Slc30a1, Stc2, Trnp1, Fosl1, Acta1, Isg20, Sema3b, Olr1, Ung, Wif1, Rrp9, Golt1b, Kpna1, Gnaq, Ifi27l2a, Casp4, Atf2, Nhej1,
Zfpl, Dhtkd1, Sec16a, Poc5, Ndel1, Synj2, Otub2, Ece2, Slc7a11, Mthfd2, Slc7a5, Smyd5, Cnn1, Phospho1, Ide, Rragd, Rab9b, Polr3e, Pycr1, Fgf21, Cog5, Rusc1, Niban1, Xpot, Mtr,
Slc25a37, Elf1, Zc3h6, Alkbh3, Sesn2, Rlim, Tbl2, Lrrc24, C1h19orf48, Prrc1, Zfp597, Siah2, Gzmm, Serpinf1, Ddr2, Akr1b15, Mdm2, Cox6a2, Cry1, Hk2, Alkbh1, Fhdc1, Pfkp, Cdv3, Ube2j1,
Phf7, Spin1, Taf4b, Vti1a, Wfikkn1, Sfxn1, Cdyl, Slc6a9, Asns, Mfap4, Atmin, Rint1, Aldh18a1, Sdad1, Chac1, Dctd, Caskin1, Mthfd1l, Sec23b, Mgmt, Golph3, Napb, Nmnat3, Bcat1, Bri3bp,
Sars1, Arfgef2, Them4, Gosr2, Cebpg, Heph, Scfd2, Gtpbp4, Dgka, Alg1, Dnajb9, Riok3, Tnni3, Pde2a, Cth, Rell2, Polh, Yars1, Tanc2, Dennd4a, Cdr2, Fam178b, Hyou1, Tppp, Scly,
Vegfa, Col8a2, Tmem62, Shmt2, Cul5, Adora2b, LOC100912383, Hbs1l, Snrpa1, Gramd2b, Reep6, Plcxd2, Trib3, Gas2, Clmb, Gstt1, C1qtnf5, Arg2, Ttpa, Lama3, Nfil3, Actr3b, Nif3l1, Naglu, Loxl1,
Mnd1, Gpt2, Rt1-ec2, Rrp12, Eif2b3, Vldlr, LOC100365770, Piga, Extl1, Gmppb, LOC102556004, Fam13c, Psmb8, Uap1, Per2, Ppargc1b, Lpp, Trmt61a, Srxn1, Polr1b, Phf1, Creg1, Pla2g4b, Avil, Slc41a2,
Srm, Col20a1, Slc1a5, Herpud1, Atf6, Chchd10, Myl9, Pkmyt1, LOC100363351, Steap3, Prmt7, Ppp1r15a, Ggct, Srrd, Wars1, Trub1, Pak1ip1, RT1-CE5, Ctbs, Chchd6, Orc2, Slc3a2, Creb3l1, Usp11, Lmo4,
Hmox1, Gmps, Ifrd1, Tcea1l1, Lims2, Eif4ebp1, Noct, Slc25a38, Tgfa, Cyp27b1, Manea, Cd44, Nherf4, Osgin1, Tmem41a, Klf9, Sec16b, Slc7a7, Sec11c, Tmem120a, Sdf2l1, Slc19a2, Pc, Gadd45a

Down-regulated or lower (326):
A3galt2, Abca2, Abhd14b, Acad10, Acat2, Acss2, Acvr2b, Adam9, Adamts10, Adgrb2, Akr1c19, Alcam, Aldh1a2, Aldh3b1, Aldoc, Alg13, Anxa8, Apbb1, Aqp1, Areg, Arfgap1, Arg1, Arhgef3, Asb12, Asf1b,
Atoh8, Atrip, Aurka, B9d1, Bdh2, Birc5, Bmp2, Bmp4, Bmper, Bnip3l, Boc, C1qtnf1, Calml4, Capn1, Ca5b, Castor2, Ccdc167, Ccdc22, Ccn5, Ccnb1, Ccnb2, Ccndbp1, Ccnf, Ccp110, Cd1d1,
Cd82, Cdc42ep2, Cdca2, Cdca3, Celf5, Cenpe, Cenpf, Cenpi, Cenpv, Cenpw, Cgnl1, Cldn15, Cmtm3, Col12a1, Col14a1, Coq8a, Cpped1, Crip2, Ctf1, Cttnbp2, Ctxn1, Cul4b, Cyp1a1, Cys1, Dact2,
Dbnl, Ddx11, Ddx46, Dhodh, Dhrs1, Dhx9, Dixdc1, Dock4, Dpcd, Dync2i2, Dzip1, Ebp, Eeig2, Efna2, Ehd2, Elovl6, Elp6, Entrep1, Ercc6l, Erp29, Etfbkmt, Etl4, Eva1c, Fam117a, Fam180a,
Fam25a, Fbxl19, Fbxw9, Fgf18, Fgfr1, Fkbp1b, Foxm1, Fst, Fxyd3, Gabarapl2, Gamt, Gba1, Gca, Gk, Gla, Glipr1, Glrx, Gprc5c, Grem2, Gusb, Hexim1, Hjurp, Hmgn2, Hnrnpa2b1, Hoxc5,
Hsbp1, Hsd17b7, Hspa4, Hspb2, Id3, Ifi27, Ifitm3, Ift70b, Igtp, Il18r1, Inhbb, Inpp5k, Kcnb1, Kcnmb4, Kctd17, Kif2c, Kitlg, Klhdc8b, Kng2, Lancl2, Lgals1, Limd2, Lingo1, LOC100359695, LOC100365070,
LOC100365106, LOC100365566, LOC100365715, LOC100909529, LOC100910973, LOC100912219, LOC100912470, C13h2orf76, LOC500013, Samd9l, LOC102546594, Isoc2a, H2az2, Ly6l, C16h8orf48, Kiaa0586, Them7, LOC691692, Arln, Lpcat3, Lpl, Lss, Ly6e, Lztfl1, Mageb16,
Marcks, Marcksl1, Mbd5, Mcm7, Med11, Megf6, Mgat1, Ifgga2l1, Mgp, Mgst3, Mki67, Mpnd, Mrpl20, Mrpl36, Mrpl49, Mturn, Mtus2, Mvd, Mx2, Mybphl, Myzap, Nbl1, Ncaph, Ndc80, Ndn,
Nherf1, Nme3, Nme7, Nuf2, Nxpe4, Odf2l, Omd, Osr2, Paqr6, Parp14, Parpbp, Pcdha2, Pcdhb12, Pcdhb19, Pcdhb21, Pced1b, Pclaf, Pde11a, Pdk2, Pdlim2, Pdzd11, Pea15, Pet100, Pfkl, Pgghg,
Pglyrp1, Pimreg, Pip5k1c, Pitpnm1, Plk1, Podn, Polr2l, Pop1, Ppil1, Ppl, Prkar2b, Prph, Prr13, Prr15l, Ptrhd1, Pts, Pxylp1, Rab17, Rab36, Rabl2, Ralgds, Rbm43, Rbm45, Rbp1, Fam241b,
RGD1309362, Cfap410, Erg28, C7h22orf23, Sult1c2al1, Myb, Samd9, Lypd10, Rgma, Rimkla, Rnf215, Ropn1l, Rp2, RT1-S3, Rtn1, Rtp4, S100a4, Scara5, Scp2, Scrn1, Scrn2, Scx, Sema3a, Sema3f, Sema6a,
Serinc5, Sfxn3, Slc12a8, Slc2a5, Slc46a1, Slc49a4, Slc4a2, Smim7, Sncaip, Snn, Srp14, Stn1, Sts, Sult1c2, Supt7l, Sv2a, Tbc1d7, Tceal5, Tcp11l2, Tek, Tenm3, Tfrc, Timm10b, Tk1, Tlcd1,
Tm4sf1, Tm7sf2, Tmem106a, Tmem119, Tmem14a, Tmem176b, Tmem216, Tmem218, Tmem50b, Tmem65, Tmem80, Tnfrsf25, Tnrc18, Tpi1, Trappc2, Trappc6a, Troap, Tspan3, Usp18, Wdr35, Wdr6, Xkr5, Zfp36l1, Zftraf1, Zfp467,
Znfx1
